Organism: Homo sapiens
Source: Enrichr library LINCS L1000 Chem Pert Consensus Sigs
Set type: genes differentially expressed after treatment with a drug or compound
Resource: https://maayanlab.cloud/sigcom-lincs/#/Download

Up-regulated or higher (245):
ABCC5, ABCG1, ABHD18, ACTN1, ADAMTSL3, ADI1, ADIRF, ADM, AGR2, AHCY, AHSP, ALAS2, ALDH1A1, ALDH5A1, ALOX5, AMIGO2, ANKRD46, ANXA1, AQP1, ARMCX1, ASCL1, ASPA, ATP1A2, ATXN7L3B, AZU1,
C2CD2, CA2, CA9, CADPS2, CASP2, CAST, CAV2, CCNB1IP1, CCZ1B, CD163, CD302, CD36, CD81, CDC20, CDC25B, CDK6, CEACAM5, CEACAM6, CEMIP, CFD, CLEC11A, CLIC5, COL3A1, COL4A3, COL4A5,
COX7A1, CRK, CRYBG1, CST3, CTSH, CXCL10, CXCL9, CYFIP1, CYP26B1, DGKA, DHFR, DKK1, DKK3, DLD, DMXL2, DNAJA3, ECHDC2, ECM1, ECM2, EIF2S3, EIF5A, ELANE, ENPEP, ENTPD3, EPS8,
ERBIN, ESRP1, ETS2, EXPH5, FABP5, FABP7, FGF13, FILIP1L, FYB1, GBP1, GINS1, GLUL, GNA14, GNAS, GPM6A, GPRASP1, GRHL2, GUCY1A1, HBB, HBD, HEY2, HNRNPL, HOXB2, HOXB6, HS3ST1,
ID3, IGFBP2, ITGA8, ITGB4, ITPRID2, JAG1, KDM5D, KLHL21, LGALS3BP, LMO3, LRRC37A3, LTBP1, LTBP3, LUC7L2, LXN, LYZ, MAGEA3, MAGED1, MALL, MAOB, MAP3K5, MAP7, MAPK10, MAVS, MCM4,
ME2, METAP2, MICALL2, MME, MNAT1, MOXD1, MPHOSPH8, MPO, MS4A1, MS4A3, MSMB, MTCL1, MYBPC1, MYH10, NDRG2, NEBL, NFAT5, NGRN, NMD3, NME4, NPEPL1, NPIPB3, NPY1R, NR1H3, NR2F2,
NUDT4, NUTF2, NVL, OSR2, PABPC4, PAM, PCDH9, PCLAF, PCLO, PCP4, PDP1, PHACTR2, PIK3CA, PIP5K1B, PKD2, PLN, PLXNB2, PNN, POLE3, PPM1H, PPP3CA, PRR11, PRUNE2, PSCA, PXMP2,
QRSL1, RARRES1, RASA4, RCAN2, RCN2, RDX, RGS17, RHOBTB3, RNASE2, RNF115, RPIA, RPS4Y1, RRS1, RSL1D1, S100A8, S100P, SATB1, SCD5, SCUBE2, SELENOP, SERPINB5, SH3BGR, SLBP, SLC14A1, SLC15A2,
SLC16A1, SLC2A10, SLC2A5, SLC4A1, SLC6A8, SLC7A5, SNX5, SOD2, SRC, SSR3, SSX2IP, ST13, SYT1, TBL1XR1, TCF7L2, TCIM, TCN1, TENT5A, TERF2, TESC, TFCP2, TGFB1, TIMM9, TLR4, TMEM158,
TMEM260, TMEM47, TMEM50B, TMEM63A, TPD52L1, TPM2, TSPAN8, TSPYL5, UBE2G2, UBXN7, UCP2, UPK1B, VDAC1, ZBTB20, ZNF185, ZNF264, ZNF430, ZNF512B, ZNF652, ZNF91

Down-regulated or lower (246):
ABCB1, ACKR1, ADAM12, ADAMTS2, AHR, AIM2, AK4, ALB, ALOX5AP, AMDHD2, APOA1, ARAP3, ATF2, ATP6V0E1, ATP6V1D, BST2, C1GALT1, C1R, C3, CAMKK2, CAVIN3, CBS, CCL20, CCN5, CD34,
CD53, CDA, CHI3L1, CHST12, CISD1, CKLF, CLEC2B, CLIC4, CLN3, COL14A1, COMP, COX7A2, CRIP1, CRYBG3, CTH, CTSK, CXCL1, CXCL8, CYP1B1, DDAH1, DDIT4, DEFB1, DEPTOR, DHCR24, DHRS2,
DIO1, DIO2, DLK1, DNM1L, DPEP3, DSG1, DUSP5, DYNLL1, EEIG1, ELOVL5, ENO1, ENO2, ENPP2, EPN2, ESR1, FKBP11, FLG, FOSB, FSD1, FUT8, FXYD6, G0S2, GAL, GAS6, GATA3,
GATA6, GCG, GLA, GNA13, GNG11, GOLM1, GOLT1B, GPM6B, GSTP1, HDGFL3, HERC5, HLA-DPA1, HLA-DPB1, HMGCS1, HMOX1, HNRNPH2, HPGDS, HSD17B8, HSPA13, HSPA2, HSPA6, HTRA1, ICAM2, IFI16, IFI27,
IFI30, IFI44, IFI44L, IFIT1, IFITM1, IFITM2, IFITM3, IFT20, IGFBP1, IGFBP4, IL17B, IL6, IL6ST, ITGAM, ITPK1, JPT1, KCTD12, KDM3A, KLK5, KRAS, KRT14, KRT7, KYNU, L1TD1, LAMB1,
LAMC1, LASP1, LCN2, LEPR, LSP1, LY96, MAP1S, MAP4K4, MED21, MFAP2, MLF1, MMD, MMP3, MORF4L2, MSN, MUC16, MYL12B, NAT1, NBL1, NDRG1, NEU1, NKG7, NPC2, NR2F6, NRIP1,
NRXN2, OPN3, P2RX5, PAEP, PAGE1, PCOLCE, PDE2A, PDLIM4, PDZK1IP1, PEG10, PEG3, PGAM1, PHACTR1, PIP, PIR, PKIG, PLK2, PLOD2, PLPP3, PLS3, PMEL, PNMA1, POGLUT2, PRDX4, PRKAR1A,
PROM1, PSMD10, PTGIS, QPRT, RASA1, RASIP1, RBP4, RCBTB2, RECQL, REEP5, RESF1, RHOB, RHOC, S100A2, S100A7, SCGB1D2, SCGB2A2, SERPINB6, SERPINE2, SETBP1, SFRP1, SGCE, SH3BP4, SIRT3, SLC22A1,
SLC25A13, SLC2A3, SLC39A14, SLPI, SOX17, SPC25, SPON1, SPSB1, SQSTM1, SSR2, SST, ST3GAL1, ST6GAL1, STAG2, STC2, TBC1D31, TENM3, TFPI2, TGFBR2, TGFBR3, TGM2, TKTL1, TM4SF1, TPO, TPSAB1,
TPSB2, TSC22D3, TUBA4A, TUBB2B, TUBB3, TUSC3, TWIST1, TXNDC15, TYRP1, UBE3B, VAPA, VKORC1, VTCN1, WIPF1, XCL1, XYLT1, YPEL5, ZCCHC24, ZEB2, ZG16, ZNF423

Gene set: BJM-AF-64
